Gene list: Sparteine-33 mg/kg in Water-Rat-Heart-0.25d
Species: Rattus norvegicus
Database: Enrichr library DrugMatrix
Set type: genes differentially expressed in rat or human cells and tissues after a compound
Resource: https://ntp.niehs.nih.gov/drugmatrix/

Up-regulated or higher (296):
Abra, Acadm, Acox1, Acss2, Acyp1, Adamts1, Adra2b, Agl, Amfr, Anapc2, Ankrd9, Aoc3, Apoe, Apoo, Arcn1, Atp5mc3, Atp5mf, Babam1, Bag6, Bnip1, Bola1, Bola3, Brd2, Btbd8, Btg2,
C18h18orf32, C1h19orf81, Cabs1, Calm3, Card19, Casq1, Cep85, Chrac1, Churc1, Ciapin1, Cisd1, Cisd3, Clic2, Clic5, Clk4, Clu, Col4a5, Cops9, Copz1, Coq7, Coq9, Cox17, Cox5a, Cox7b, Crat,
Cryab, Csde1, Csrp3, Ctbp1, Ctdsp1, Cuta, Dars1, Ddit4l, Depp1, Desi2, Dgcr6, Dhrs11, Dmac1, Dpf1, Dus1l, Dusp2, Dynll1, Edf1, Eef1b2, Eef1g, Ehd2, Eif3h, Ephx2, Esam, Etfb,
Fabp4, Fahd2a, Fam162a, Fbxw5, Fcna, Fech, Fh, Fhl2, Furin, G0s2, Gabarap, Gatad2b, Gclm, Git2, Gnb1, Gpx3, Grpel1, Guk1, Habp4, Hadhb, Hal, Hcfc1r1, Herpud1, Higd2a, Hnrnpk,
Hopx, Hrc, Hspb8, Hspe1, Ibsp, Ilk, Ints13, Iqsec2, Isca2, Itga7, Ivd, Kcnk3, Khk, Klc1, Pnp, Lamtor1, Ldhb, Lmcd1, LOC120101643, LOC685548, Ltap1, Luc7l2, Macrod1, Map2k5, Mfge8,
Mfn1, Mgp, Micos10, Mif, Mmp14, Mrfap1, Mrpl15, Mrpl18, Mrpl32, Mrpl45, Mrps16, Mrps24, Naxe, Ndufa10l1, Ndufa3, Ndufaf8, Ndufb7, Ndufb8, Ndufs2, Ndufs7, Ndufv2, Nedd8, Nipsnap1, Nme2, Nnt,
Nomo1, Npc2, Nrbp2, Nsa2, Ntmt1, Nudt7, Numb, Optn, Pabir1, Pacsin3, Pdlim1, Pdlim3, Penk, Per1, Pfdn5, Pgam1, Pgap6, Phospho1, Phpt1, Pitpnm1, Pkdcc, Plaat3, Plcg1, Plec, Plekha6,
Polr2c, Polr2f, Ppa1, Ppif, Ppp1ca, Ppp1r3c, Prcc, Prdx2, Psma4, Psmb3, Psmb7, Psmc1, Psmc4, Psmd11, Psmd2, Psme1, Pth2r, Ptp4a3, Pts, Puf60, Rab6a, Rai14, Ran, Rangrf, Rbpms,
RGD1561181, Rhcg, Rin2, Rnaset2, Rnf7, Rpl21, Rpl23, Rpl29, Rpl32, Rpl35a, Rpl39, Rps10, Rps11, Rps17, Rps19, Rps20, Rps3a, Rps6, Rtn1, S100a4, Samm50, Sap18, Sar1b, Schip1, Scmh1,
Scn7a, Scp2, Sdhb, Selenow, Septin4, Sertad1, Sgcb, Sh2b1, Sh3bgr, Shank3, Slc25a4, Slc6a18, Slco2b1, Slpi, Smpd1, Smtn, Smyd2, Snn, Sod1, Sptbn1, Srp68, Stmp1, Suclg1, Sumo3, Sycn,
Tbca, Tcea3, Tfb2m, Tgoln2, Timm10, Timm13, Timm17a, Timp2, Timp4, Tln1, Tmed9, Tmem11, Tmem14c, Tmem212, Tmem256, Tmem50a, Tmem82, Tnfsf12, Tnni3k, Tob2, Tp53i13, Tpm1, Tprg1l, Tpt1, Trak2,
Trap1, Trappc2l, Trip10, Tsc22d1, Ttn, Txn1, Txnip, Uqcc2, Uqcrh, Usf2, Usp21, Usp5, Vdac3, Vegfb, Vim, Wdr83os, Wsb2, Ybx1, Zfp410, Zfp418, Zfp469

Down-regulated or lower (304):
Plekhb2, Retsat, Rcan2, Mybpc3, Ccng1, Pdk2, Usp14, Vps51, Casq2, Hmgn3, Myl3, Tfrc, Lrrc4b, Atp1b1, Canx, Ndufb10, Pdia3, Tspan3, Plk2, Cxxc5, Pla2g5, Tcf4, Ppp2ca, Arl6ip5, Pdp1,
Baat, Myh9, Fth1, Shmt2, Kcnt1, Pfkm, Mfn2, Pnpla2, Sae1, Nfib, Id3, Akr1a1, Pacsin2, Park7, Sert1, Plpp3, Faap24, Cs, Myadm, Med1, Ehd4, Bzw2, Slc4a3, Arf4, Mrpl16,
Atp5po, Babam2, Rnf10, Tspan12, Nptxr, Alas1, Zfp91, Uqcrc2, Tubb5, Rpsa, Cd48, Zeb1, Dync1li2, RT1-Da, Itgb1, Ppp1cb, Vegfa, Sparc, Kmt2b, Marchf6, Tns1, Ybx3, Tmcc2, Sparcl1, Timm23,
Gja1, Rps15, Cavin1, Tyrobp, Glod5, Chpt1, Cltc, Gask1b, Hmga2, Mdh2, Ola1, Pecam1, Bsg, Tsen34, Idh3g, Akr1b1, Gars1, Araf, Got2, Gypc, Ltbp4, Sub1, Bmp1, Tubb4b, Echs1,
Hnrnpa1, Triobp, Pyroxd2, Bhlhe41, Psma1, Ak3, LOC100125365, Ddx6, Fblim1, Mpc1, Ubl3, Nek9, Ube2j2, Tagln2, Wls, Lamp2, Mag, Tigar, Cavin2, Zfp36l1, Sft2d1, Pan3, Palm2akap2, Tpm4, Atp5pb,
Vdac2, Fundc1, Mrps5, Ywhah, Sorbs2, Pcdh19, Sdcbp, Eln, Hadh, Prkar1a, Popdc2, Adora3, Mlip, Btbd1, Laptm4b, Cnot8, Doc2g, Alas2, Adprhl1, Trim72, Actn2, Pdia4, Acacb, Glra3, Ccdc43,
Tmem126a, Cops4, Fhl1, Lage3, Lmod2, Coq10a, Cdc42, Asxl1, Acta1, Nfe2l1, Tuba1b, Pcbp1, Kat2b, Dnajc3, Cox6a2, Serpini2, Acaa2, Map4k3, Egln1, Ubr5, Xirp1, Coa5, Katnbl1, Srsf11, Cavin3,
Sypl1, Pklr, Papss1, Dock9, Immt, Dlat, Ldha, Ldhal1, Tjp1, Hnrnpm, Mccc1, Ube2b, Ldb3, Inpp5a, Nrep, Nploc4, Mylk3, Kgd4, Copg1, Lamb2, Igfbp5, Ccni, Serf2, Capn15, Atp5f1a,
Psme2, Arl8b, Cox8b, Gdi2, Uba2, Sars1, Tln2, Bri3, Rraga, Plxnd1, Efr3a, Mrps23, Emc10, Tacr1, Cav1, Snx3, Smad5, Isca1, Vps29, Ndufa5, Phldb1, Sod2, Hspa4, Rtl8a, Atp5mc1,
Cdv3l1, Cpt1b, Inhbe, Clic4, Ndufb11, Hspb7, Cpd, Fam111a, Ckm, Trim35, Pecr, Ciao2b, Pdk1, Hipk1, Cdh13, Gsta2, Selenop, Cul3, Dcn, Dst, Pacc1, Ngdn, Tsc22d4, Scn4a, Atp5f1c,
Plcd1, Ppm1b, Ndufb5, Ttc1, Dapk1, Kmt5a, Gspt1, Ankmy2, Stard7, Nexn, Hprt1, Mmp2, Slc25a20, Col2a1, Hrg, Arl1, Acsl1, Slc6a8, Swi5, Lsm14a, Mdh1, Glul, Nlgn2, Esd, Mbd3,
Bckdk, Bag3, C1qbp, Cd74, Copb2, Wbp2, Acadl, Gpc1, Cnot7, Dnaja2, Abhd8, Csrp1, Abi1, Tfg, Lamp1, Hmg20b, Srsf5, Acadvl, Arid2, Pdk4, Tmod1, Usp28, Tnni3, Cycs, Cnppd1,
Kcna2, Zfand6, Atp5f1d, Ankrd10
